Fulvestrant_NCI-H596
Homo sapiens, Harmonizome dataset Tahoe Therapeutics Tahoe 100M Perturbation Atlas

Fulvestrant perturbation in NCI-H596 cell line (Tahoe Therapeutics)

Set type: drug perturbation
Association: gene-drug perturbation associations by differential expression of gene following drug perturbation
Measurement: gene expression by RNA-seq

Increased expression (100):
- OGA (O-GlcNAcase)
- RASSF8 (Ras association domain family member 8)
- PDE4D (phosphodiesterase 4D)
- PDE10A (phosphodiesterase 10A)
- SRGAP1 (SLIT-ROBO Rho GTPase activating protein 1)
- GOLGA4 (golgin A4)
- EXT1 (exostosin glycosyltransferase 1)
- SLC2A3 (solute carrier family 2 member 3)
- H1-0 (H1.0 linker histone)
- SPAG9 (sperm associated antigen 9)
- HSP90B1 (heat shock protein 90 beta family member 1)
- TXNRD1 (thioredoxin reductase 1)
- PGK1 (phosphoglycerate kinase 1)
- FHIP1A (FHF complex subunit HOOK interacting protein 1A)
- MYOF (myoferlin)
- AFF4 (ALF transcription elongation factor 4)
- UBR5 (ubiquitin protein ligase E3 component n-recognin 5)
- ERO1A (endoplasmic reticulum oxidoreductase 1 alpha)
- RICTOR (RPTOR independent companion of MTOR complex 2)
- KMT2C (lysine methyltransferase 2C)
- COPA (coat protein complex I subunit alpha)
- KMT2E (lysine methyltransferase 2E (inactive))
- NCOR1 (nuclear receptor corepressor 1)
- WSB1 (WD repeat and SOCS box containing 1)
- NDRG1 (N-myc downstream regulated 1)
- DCAF6 (DDB1 and CUL4 associated factor 6)
- MRTFA (myocardin related transcription factor A)
- HSP90AB1 (heat shock protein 90 alpha family class B member 1)
- SBF2 (SET binding factor 2)
- MED13 (mediator complex subunit 13)
- RAB7A (RAB7A, member RAS oncogene family)
- NKTR (natural killer cell triggering receptor)
- PUM2 (pumilio RNA binding family member 2)
- SOD2 (superoxide dismutase 2)
- MATR3 (matrin 3)
- BTAF1 (B-TFIID TATA-box binding protein associated factor 1)
- SCAPER (S-phase cyclin A associated protein in the ER)
- EIF4G2 (eukaryotic translation initiation factor 4 gamma 2)
- UBE2H (ubiquitin conjugating enzyme E2 H)
- TSC22D2 (TSC22 domain family member 2)
- KDM6A (lysine demethylase 6A)
- GNPDA1 (glucosamine-6-phosphate deaminase 1)
- PDPK1 (3-phosphoinositide dependent protein kinase 1)
- RBM39 (RNA binding motif protein 39)
- CD109 (CD109 molecule)
- SETD5 (SET domain containing 5)
- ITSN2 (intersectin 2)
- SUCO (SUN domain containing ossification factor)
- IGF2BP3 (insulin like growth factor 2 mRNA binding protein 3)
- UBE2D3 (ubiquitin conjugating enzyme E2 D3)
- AGO3 (argonaute RISC catalytic component 3)
- EEF2 (eukaryotic translation elongation factor 2)
- RABGEF1 (RAB guanine nucleotide exchange factor 1)
- PSD3 (pleckstrin and Sec7 domain containing 3)
- RAB1A (RAB1A, member RAS oncogene family)
- LRRFIP1 (LRR binding FLII interacting protein 1)
- ETNK1 (ethanolamine kinase 1)
- MARCHF6 (membrane associated ring-CH-type finger 6)
- TRIO (trio Rho guanine nucleotide exchange factor)
- ARHGAP32 (Rho GTPase activating protein 32)
- BIRC6 (baculoviral IAP repeat containing 6)
- CD55 (CD55 molecule (Cromer blood group))
- HDLBP (high density lipoprotein binding protein)
- DST (dystonin)
- BHLHE40 (basic helix-loop-helix family member e40)
- ERC1 (ELKS/RAB6-interacting/CAST family member 1)
- FLNB (filamin B)
- SMAD3 (SMAD family member 3)
- FBXO11 (F-box protein 11)
- PTK2 (protein tyrosine kinase 2)
- MAP4 (microtubule associated protein 4)
- SMURF2 (SMAD specific E3 ubiquitin protein ligase 2)
- EPS8 (EGFR pathway substrate 8, signaling adaptor)
- LDHA (lactate dehydrogenase A)
- NPM1 (nucleophosmin 1)
- PTPRM (protein tyrosine phosphatase receptor type M)
- ZNF292 (zinc finger protein 292)
- ITPRID2 (ITPR interacting domain containing 2)
- PPFIBP1 (PPFIB scaffold protein 1)
- HSPA5 (heat shock protein family A (Hsp70) member 5)
- NAMPT (nicotinamide phosphoribosyltransferase)
- PRELID2 (PRELI domain containing 2)
- TM4SF1 (transmembrane 4 L six family member 1)
- NAP1L1 (nucleosome assembly protein 1 like 1)
- IMMP2L (inner mitochondrial membrane peptidase subunit 2)
- YAP1 (Yes1 associated transcriptional regulator)
- ELL2 (elongation factor for RNA polymerase II 2)
- KHDRBS1 (KH RNA binding domain containing, signal transduction associated 1)
- AGAP1 (ArfGAP with GTPase domain, ankyrin repeat and PH domain 1)
- MEF2A (myocyte enhancer factor 2A)
- BPTF (bromodomain PHD finger transcription factor)
- SND1 (staphylococcal nuclease and tudor domain containing 1)
- HNRNPC (heterogeneous nuclear ribonucleoprotein C)
- GNAS (GNAS complex locus)
- EIF1 (eukaryotic translation initiation factor 1)
- IER3 (immediate early response 3)
- LAMA4 (laminin subunit alpha 4)
- ROBO1 (roundabout guidance receptor 1)
- RPS3 (ribosomal protein S3)
- NEBL (nebulette)

Decreased expression (79):
- GAPDH (glyceraldehyde-3-phosphate dehydrogenase)
- TMSB10 (thymosin beta 10)
- PTMA (prothymosin alpha)
- FN1 (fibronectin 1)
- PRKCA (protein kinase C alpha)
- MYO10 (myosin X)
- ITGA6 (integrin subunit alpha 6)
- ARID2 (AT-rich interaction domain 2)
- LPP (LIM domain containing preferred translocation partner in lipoma)
- MAP4K4 (mitogen-activated protein kinase kinase kinase kinase 4)
- RPS6 (ribosomal protein S6)
- MT2A (metallothionein 2A)
- FNDC3B (fibronectin type III domain containing 3B)
- ATP2B1 (ATPase plasma membrane Ca2+ transporting 1)
- TTC3 (tetratricopeptide repeat domain 3)
- ANKRD12 (ankyrin repeat domain 12)
- SLTM (SAFB like transcription modulator)
- MCL1 (MCL1 apoptosis regulator, BCL2 family member)
- HNRNPA2B1 (heterogeneous nuclear ribonucleoprotein A2/B1)
- HMGA2 (high mobility group AT-hook 2)
- AKAP12 (A-kinase anchoring protein 12)
- EGFR (epidermal growth factor receptor)
- TPT1 (tumor protein, translationally-controlled 1)
- ARHGAP26 (Rho GTPase activating protein 26)
- MACF1 (microtubule actin crosslinking factor 1)
- ACTG1 (actin gamma 1)
- THSD4 (thrombospondin type 1 domain containing 4)
- ALCAM (activated leukocyte cell adhesion molecule)
- ANKHD1 (ankyrin repeat and KH domain containing 1)
- ANXA2 (annexin A2)
- GBE1 (1,4-alpha-glucan branching enzyme 1)
- EGR1 (early growth response 1)
- RPL15 (ribosomal protein L15)
- RPLP1 (ribosomal protein lateral stalk subunit P1)
- VIM (vimentin)
- ENO1 (enolase 1)
- MYO1E (myosin IE)
- DSCAM (DS cell adhesion molecule)
- MMAB (metabolism of cobalamin associated B)
- FHIT (fragile histidine triad diadenosine triphosphatase)
- RBPJ (recombination signal binding protein for immunoglobulin kappa J region)
- LMO7 (LIM domain 7)
- ROBO2 (roundabout guidance receptor 2)
- TM9SF3 (transmembrane 9 superfamily member 3)
- RPS13 (ribosomal protein S13)
- PITPNC1 (phosphatidylinositol transfer protein cytoplasmic 1)
- RPS8 (ribosomal protein S8)
- KPNB1 (karyopherin subunit beta 1)
- RPL37 (ribosomal protein L37)
- RAD51B (RAD51 paralog B)
- KTN1 (kinectin 1)
- GPRC5A (G protein-coupled receptor class C group 5 member A)
- TAS2R14 (taste 2 receptor member 14)
- ERRFI1 (ERBB receptor feedback inhibitor 1)
- SEC31A (SEC31 homolog A, COPII component)
- PABPC1 (poly(A) binding protein cytoplasmic 1)
- HSP90AA1 (heat shock protein 90 alpha family class A member 1)
- PDE8A (phosphodiesterase 8A)
- N4BP2L2 (NEDD4 binding protein 2 like 2)
- VCL (vinculin)
- RPL31 (ribosomal protein L31)
- CANX (calnexin)
- RPS19 (ribosomal protein S19)
- ERC2 (ELKS/RAB6-interacting/CAST family member 2)
- DCBLD2 (discoidin, CUB and LCCL domain containing 2)
- TBC1D22A (TBC1 domain family member 22A)
- EFNA5 (ephrin A5)
- PTPRJ (protein tyrosine phosphatase receptor type J)
- ZSWIM6 (zinc finger SWIM-type containing 6)
- SERPINE1 (serpin family E member 1)
- NFAT5 (nuclear factor of activated T cells 5)
- HUWE1 (HECT, UBA and WWE domain containing E3 ubiquitin protein ligase 1)
- ZBTB20 (zinc finger and BTB domain containing 20)
- KANSL1 (KAT8 regulatory NSL complex subunit 1)
- PLCB1 (phospholipase C beta 1)
- OXR1 (oxidation resistance 1)
- JMJD1C (jumonji domain containing 1C)
- ASPH (aspartate beta-hydroxylase)
- P4HA1 (prolyl 4-hydroxylase subunit alpha 1)
